Set: LJP007 HT29 24H-PD-0325901-0.37
Species: Homo sapiens
Database: Enrichr library LINCS L1000 Chem Pert
Set type: genes differentially expressed after treatment with a drug or compound
Resource: https://clue.io/

Up-regulated or higher (167):
AAMDC, ABCG1, ADAMTS5, AFF1, ALDH2, ANKRD36B, ANPEP, AOC1, ARHGEF6, ARL6IP5, ARMCX1, ATG14, ATP6V0E1, ATP9A, BAZ2B, BDH2, BEX1, BEX4, BNIP3L, BTG1, C14orf132, C2CD5, CAPG, CBLB, CCDC92,
CCNG2, CD24, CDH17, CDK19, CDKN1C, CEACAM5, CEACAM6, CEBPA, CELF2, CHMP1B, CLDN3, COLEC12, CTSA, CTSG, DACH1, DBT, DDAH2, DDX17, DEFB1, ENPP4, ERBB2, ERBB3, FBN2, FCGBP, FGF13,
FOXN3, FOXO3, FOXO4, FZD2, GCC2, GOLPH3L, GPNMB, GREM1, GRN, GSDMB, GULP1, H2BC5, HBP1, HCP5, HEPH, HES1, HLA-B, HLA-DQA1, HLA-E, HLA-F, HMOX1, HSD17B11, HSPB1, IDH1, IFI6,
IGBP1, IRF9, KCNQ1, KLHL24, LCN2, LXN, LY75, LYZ, MAF, MDK, MSRB2, MUC13, MVP, MXI1, MYB, NAV2, NEU1, NOTCH2NLA, NPC2, NREP, NRIP1, NUPR1, OLFM4, ORAI3, PBLD,
PCMTD2, PDZK1IP1, PDZRN3, PFDN5, PHYH, PIK3C2B, PIK3IP1, PIK3R1, PIK3R3, PLAGL1, PLCB1, PLEKHA5, PROM1, PRR15L, PRSS8, PSPH, QPRT, REG1A, RETREG1, RGS1, RGS2, RPS27L, RSRP1, SCAND1, SCPEP1,
SEL1L3, SELENBP1, SELENOP, SEMA6A, SERPINA1, SESN1, SH3BGRL, SLC2A3, SLC3A1, SLC44A4, SLC67A1, SMPDL3A, SOX4, SPATA20, SPINT1, SQSTM1, SUCLG2, SULT1A1, SYNE2, TAX1BP3, TM7SF2, TMC5, TMEM59, TMSB15A, TNFSF10,
TNFSF13, TOX3, TPP1, TRIM2, TRIM22, TST, TTC39A, TUBA1A, TXNIP, UCP2, USP3, VPS13C, WDTC1, WFDC2, YPEL5, ZKSCAN1, ZNF91

Down-regulated or lower (134):
ANXA1 SYNCRIP AREG PSAT1 SERPINE2 ARHGDIA DKC1 BIRC5 MCM4 MCM7 MAD2L1 CDC20 CHEK2 ENO1 CTNNAL1 SRM PLK1 SLC25A32 PUS7 CAV1 MYC PRMT1 MELK HPRT1 WDR74
MS4A1 CCNA2 DTL ASNS TSPAN4 ELOVL6 GINS2 PDLIM1 EZR DUSP5 NOP16 DDX21 NME1 LRRC59 MYBL1 POLR1G FGFBP1 CEP55 GRWD1 SRSF7 PPAT GAL C1QBP CCNB1 EIF1AX
RRP12 MCM6 UCK2 PAICS RFC3 PPIF ZNF395 ATAD2 MAK16 CTPS1 RRM2 MRTO4 FST KCTD12 IARS1 AGPAT5 ABCE1 PYCR1 IGF1 EIF4G1 SLC7A5 PBK CSRP1 CCDC86 IGFBP4
ITGB5 S100A2 SQLE INPP1 BOP1 GEMIN4 EFEMP1 TUBB2A YKT6 CENPU MCM3 BYSL SUV39H1 FABP5 RFC2 UPP1 TRIP13 STEAP3 EMP1 HSPD1 TIPIN DPH2 DNAJC9 MCM10 CPE
FOSL1 UBE2S NOC3L IL1RAP CDC6 DUSP6 TPX2 NOLC1 NAT10 CCN1 SFN RIOX2 HSPA8 RRS1 DKK1 FASN FN1 DPT GNLY UCHL3 EREG POLE2 IER3 ODC1 CSE1L
PHLDA1 NELL2 SLC5A6 CDK1 PNO1 FEN1 PUM3 CD320 STEAP1
